# CPC006 SNUC5 6H-perhexiline maleate-10.0

Organism: Homo sapiens
Source: Enrichr library LINCS L1000 Chem Pert
Set type: genes differentially expressed after treatment with a drug or compound
Resource: https://clue.io/

Up-regulated or higher (153):
AASS, ABCD3, ACSF2, ADAMTS7, ADCYAP1, ADH5, AGO2, AKR1B1, ALDH3A2, AMDHD2, ANXA11, AP2S1, APOE, APOO, AQP1, ARHGAP33, ARHGAP35, ARHGEF3, ARID5B, ATP11A, ATP2B2, ATP5F1D, ATP5MJ, ATXN10, AURKA,
AVPR2, BATF, BBX, BRD3OS, C11orf71, C5, CACNA1I, CACNG5, CALU, CARMIL1, CASP5, CCDC59, CCL25, CCND2, CCR6, CD44, CD59, CDC45, CELF3, CEP72, CFH, CHD7, CNTN1, COPZ2, CTSB,
CXCR5, DCAF11, DGCR11, DICER1, DKK3, DLGAP4, DMWD, DPM2, DSG2, DSN1, DTNA, EDA, EDEM3, EI24, EMC7, EN1, ETAA1, FAIM, FAM168B, FBXL12, FNBP1, FOXC2, FSCN1, FZD3, GFPT2,
GM2A, GPR107, GTF2H2B, HAVCR1, HEXA, HFE, HLA-C, HLF, HNF4G, HOMER2, HSP90B1, HSPH1, ICAM1, IGHM, IPO9, ISOC1, ITCH, ITGB4, ITGB5, ITGB6, KDM6A, KIF5C, LAP3, LONP2, MEST,
MNAT1, MPIG6B, NABP1, NFIB, NOSIP, NOTCH1, NPM1, NPTN, NR0B1, NR0B2, NR4A3, NREP, NRG1, ODR4, P4HA2, PCMT1, PHKB, PLPBP, PLVAP, PODXL, PPCDC, PPFIBP2, PRCP, PRX, PTPN12,
PTPN21, RAD50, RASA1, REG1CP, RFPL2, RHOV, RIMS2, RNASEH2A, SLC11A2, SLC27A3, SLC30A10, SLC38A6, SMC1A, SMYD3, SQLE, SRGN, SUB1, TAF1A, TCP10L3, TLCD3A, TLL2, TMEM97, UBE2C, UBQLN2, UTP14A,
VWA7, ZNF586, ZWINT

Down-regulated or lower (68):
TMA16, BCKDHB, CTTN, ATXN7L1, CASKIN2, QTMAN, ARHGAP33, COG7, HLA-DMA, EPB41L1, ASH1L, ZC2HC1C, DECR2, LSR, DCK, CDC14B, ENPP1, CDC14A, EGFR, AREG, CHPF2, AP1M2, ITFG1, TJP1, H2BC8,
DNAJC22, FEZ2, MYL9, TIMM17B, AAGAB, AFF1, ASB4, ACOT7, ADK, STAT5B, BABAM2, TSPAN6, BRCA2, SUPT20H, CASP2, BTF3, NFIL3, ANKRD12, APOA1, RPAP1, WASF3, ALDOA, KAZN, EYA2, DIPK2B,
LINC01565, APOL5, ASGR2, PCM1, TMEM230, RAB27A, CNTNAP1, APOC4, CPNE6, IFT122, EIF3M, ALDH9A1, DNM2, DAXX, BNIP3, EP300, ATP5MG, CDKL5
